Organism: Homo sapiens
Source: Enrichr library HDSigDB Human 2021
Set type: gene signatures collected for Huntington's disease research
Resource: https://www.hdinhd.org/

Genes (92):
KCNK13 GLI1 CLDN19 DEPDC1B SLC25A48 SUSD2 SLC24A3 CCDC190 MICOS10-NBL1 FBLN5 ALDH1A3 GSTT1 QRFPR SEMA4G CA2 SHISA6 TMEM266 SVEP1 C2 MRGPRE PLP1 ARHGEF16 TRAF1 CABP7 GDPD2
DOC2GP GPR4 LMO1 LY6G6F NAT8B SLC12A8 PDLIM2 CDCA7L TSPAN33 IL33 ELFN1 TSPAN2 CACNG5 ITIH3 CAMK2N2 ETNK2 KCNK5 DRD5 NGFR B3GNT4 HOPX GRIN2D MCAM ZNF423 COTL1
SERPINB1 SNCG NAT8 HROB QDPR NPR1 NPPC PPP1R14C NNAT SHD MMP15 COL15A1 PGF ECEL1 GSTM2 SLC6A11 AIFM3 NBL1 LRAT BTBD16 CHI3L1 TRPC3 SLC25A18 TREML2 CTBP2
NUDT17 WNT5B WHRN PMAIP1 NHLRC4 ADAMTS16 THRSP CHAT SEMA6D FAM186B GPR153 HOMER2 ENHO IP6K3 SLC5A7 PDE8A TMEM114

Gene set: Down-regulated Genes In Striatum From The 75 Wk MJD84.2 Mice GSE107958
Study: GSE107958
